Organism: Rattus norvegicus
Source: Enrichr library DrugMatrix
Set type: genes differentially expressed in rat or human cells and tissues after a compound
Resource: https://ntp.niehs.nih.gov/drugmatrix/

Up-regulated or higher (257):
A2m, Aadat, Abcb11, Abcd3, Acaa1b, Acaa2, Acadl, Acadm, Acadvl, Acat1, Acox1, Acsl4, Adh1c, Adh4, Adhfe1, Adora3, Adtrp, Afg3l2, Agxt2, Ahcy, Aifm1, Akr1c14, Akr1d1, Akr7a3, Alb,
Aldh3a2, Aldh6a1, Ammecr1l, Arf4, Arl8b, As3mt, Atp5f1a, Atp5mc3, Atp5pb, Atp6ap2, Bkgd, Bnip3l, Bri3, Btf3, Bzw1, C1qbp, C2, Cd302, Cdv3l1, Chpt1, Ciapin1, Cidea, Cisd1, Cisd3, Cltc,
Clu, Cnn3, Coa5, Commd5, Commd8, Cox5a, Cp, Cpt1a, Cpt2, Cr1l, Crot, Cul3, Cyb5a, Cycs, Cyp17a1, Cyp1a2, Cyp2a2, Cyp2c22, Cyp2e1, Cyp2j3, Cyp3a18, Cyp3a23-3a1, Cyp7a1, Decr1, Degs1,
Dnajb9, Dsp, Dstn, Dusp2, Dync1i2, Eci3, Ehhadh, Eif5b-ps1, Emc3, Enc1, Enpp2, Enpp3, Ephx1, Esd, F5, Fabp7, Fam91a1, Fbxo21, Fetub, Fmo1, Fmo3, Fmo5, Fth1, G0s2, G6pc1,
Gars1, Gc, Glul, Glyatl2, Gpha2, Gys2, Haao, Hacl1, Hadh, Hadhb, Havcr1, Hdip1, Hectd1, Herpud1, Hmga2, Hnrnpk, Hprt1, Hrg, Hsd17b12, Hsd17b2, HSD3B, Icam1, Immt, Inpp5b, Ip6k1,
Ivns1abp, Jade1, Kcna2, Kgd4, Pnp, Kti12, Lage3, Lamp2, Lgals8, LOC120102456, LOC679725, Lrpprc, Lyplal1, Marchf6, Mat1a, Mat2b, Mphosph8, Mrfap1, Mrpl30, Mrps18b, Mtch2, Myadm, Napa, Ndel1, Ndufa3,
Nedd4, Nipsnap1, Nipsnap3a, Nnt, Npm1, Nptxr, Nr0b2, Nrbp2, Nudt7, Numb, Optn, Orm1, Otc, Pah, Pbld1, Pcbp1, Pcca, Pecr, Perp, Pex11a, Pfkfb1, Pgam1, Pmpca, Pnpla2, Pon2,
Popdc2, Ppcs, Prdx1, Prelid1, Prkar2a, Prkd3, Ptcd3, Ptgr1, Pxmp4, Rab6a, Rad23b, Rapgef4, Rbis, Rbm39, Rdh16, Reep6, Retreg1, Retsat, Rmnd5a, Rnase4, Rnf128, Rnf19a, Rnps1, Rps8, Rraga,
Rrp7a, Sdhd, Sds, Sec23b, Serp1, Serpina3c, Serpina3n, Serpind1, Slc10a1, Slc25a30, Slc27a2, Slc2a2, Slc37a4, Slc38a3, Slc38a4, Slc40a1, Slc7a12, Snw1, Snx5, Sorbs1, Spcs3, Sptbn1, Stard7, Stat3, Stradb,
Stt3b, Sult1a1, SULT1C1, Sypl1, Tacr1, Tcp1, Tgoln2, Tln2, Tmed10, Tmem14c, Tmem176a, Tmem218, Tpt1, Trappc13, Trnt1, Tspan12, Txnip, Ufl1, Ufsp2, Ugdh, Ugp2, UGT1A6, Upb1, Uqcrc2, Uqcrh,
Usp33, Vdac2, Vdac3, Vegfa, Vnn1, Zc3h15-ps3, Zfand6

Down-regulated or lower (343):
Scp2, Mxd4, Slc66a2, Sigmar1, Adprs, Tubb4b, RGD1561181, Ugt2b15, S100a9, Sccpdh, Tmem223, Psmb10, Katnbl1, Bsg, Spp2, Cpq, Pigr, Nr1h3, Ubl4a, Prph, Srsf11, Jtb, Ndufb8, Lcat, Echs1,
Aox1, Tat, Dnajc3, Naxe, Ndufa5, Gsta3, Cth, Pebp1, Wfdc2, Psme2, Dnajc15, Nrep, Mbl1, Ier2, Rps15, Gjb1, C1qb, Vkorc1, Acads, Txn1, Nubp1, Map2k5, Pklr, C3, Fgb,
Rpl39, Ndufv2, Tagln2, Mal2, Snrnp25, Serpina11, Hexa, Hspa5, Use1, LOC120101643, Azgp1, Txndc15, Sparc, Alad, Apoa2, Apcs, Cavin3, Fbp1, Ldhal1, Dcxr, Glod5, Fasn, Ppp1r3c, Prlr, Bckdhb,
Tuba1b, Prdx4, Sult1e1, Exosc4, Cebpa, Adipor2, C18h18orf32, Smad5, Gck, Fads1, Raly, Khk, Slc25a25, Mvd, Ndufaf8, Nsdhl, Trir, Pgls, Pdia5, Erp29, Plaat3, Tram1, Shmt2, Phb2, Canx,
Isca2, Pnrc1, Tmed7, Tmem256, Phlda3, Macroh2a1, Tsku, Comt, Dgat2, Nit2, Cyp4f6, Mrps24, Sub1, Serpina3m, Tsc22d1, Bola1, Psmb4, Crem, Tbca, Gbe1, Cxcl12, Chka, Lamtor2, Pgrmc1, Samm50,
Tmcc2, Scarb1, Apoa5, Mgat4b, Atp5po, Rps11, Rpl35a, Hhex, Rbp1, Srd5a1, Tmed2, Ces1c, Csrp1, Abat, Pgap6, Uqcc2, Cd74, Ca3, Acly, Arap1, Pttg1ip, Rcl1, Ccl6, Avpr1a, Abi1,
Atp5mf, Dohh, Abcc6, Itih4, Pdia4, Myh9, Apoa1, Nme3, Mrpl28, Hspa8, Sdf2l1, Psme1, Adi1, Pfdn1, Arhgef19, Rack1, Manf, Rpl10a, Cldn3, Ibsp, Ran, Rpsa, Rpl23, Cmbl, Tmem205,
Notch2, Cmpk1, Sult2a1, Clpx, Dpys, Selenof, Timm13, Rnls, Cyp2c6, RGD1564906, RGD1565157, Psmc1, Psma5, Msmo1, Ppa1, Oaf, S100a16, Ube2l6, Pfdn5, Sod1, Rps17, Mrps23, Prg2, Tst, Btg2,
Prdx2, Acss2, Cox7a2l, Macrod1, Plg, Ddc, CES5, Atp5mc1, Hmg20b, Pgrmc2, Psmg1, Msrb1, Rnaset2, Idi1, Hacd2, Slc22a1, Psmb3, Pon1, Pmvk, Helz2, Abhd2, Hp, Hao2, Aspg, Serpina10,
Znrf1, Rpl12, Arf5, Rps10, Pgk1, Pemt, Kynu, Cyp2f4, Grpel1, Itih3, Ghdc, Swi5, Hsd17b6, Mgst1, Npc2, Eef2, Stac3, C1qc, Fcna, Ninj1, Bmal1, Pop5, Tfrc, Insig2, Hspb8,
Wbp1l, Rpl32, Psmb7, Lamtor1, Lrp1, Hal, Stard10, Selenow, Cdh1, Vtn, Apoe, Ang, Usp5, Mrpl15, Fkbp11, Baat, C1qa, Gnmt, Atp6v0b, Mgmt, Cyp51, Pccb, Carhsp1, Fahd2a, Cfi,
Iah1, Ndufs7, Snx3, Alcam, Mpc1, Gckr, Creld2, Eef1b2, Mtarc2, Ldha, Gsta2, Rcbtb2, Plbd2, Oas1k, Rida, Pkdcc, Cox7b, Vps51, Cops9, Sec22b, Agpat2, P4hb, Mrpl17, Prodh2, Cpn1,
Mpnd, Asgr2, Anxa1, Mrpl14, Slc16a1, Igfbp3, Rarres2, Rab38, Gadd45gip1, Gamt, Nedd8, Mvk, Pdia3, Alas2, St3gal6, C9, Asic3, Rpl10, Psmd3, Cope, Akr1a1, Itm2c, Hspe1, Ctdsp1, Ndufb5,
Qprt, RT1-Da, Mpst, Rps6, Psmc2, Ftcd, Rps19, Camk1, Psma6, Anapc11, Mgat1, Tyrobp, Atp5f1d, Cyp2c11, Ctsh, Trim28, Slc22a7, Pabir1

Gene set: Ibufenac-500 mg/kg in Corn Oil-Rat-Liver-5d
